RXRA knockdown 96h A549
Homo sapiens, Enrichr library L1000 Kinase and GPCR Perturbations

Set type: genes differentially expressed after knockdown, knockout, mutation or overexpression of the named gene
Resource: https://clue.io/

Up-regulated or higher (300):
ADCYAP1R1, HPSE2, DUSP26, NR6A1, ABTB2, TBL1Y, TP53AIP1, ADCY10, RPS23, PDE6A, GRIK2, KLF8, DLGAP2, SCIN, LOC100507164, KCNQ1, MAP3K13, HADHB, MBL1P, TSPY1, RPL30, RAB40A, AKAP6, AXIN1, PAX7,
GUCY2C, GLRA1, SIGLEC7, GNL3LP1, LOC100130354, ZBTB40, RPL41, KRT37, DAGLA, FOXE3, LINC00474, GJC2, CTAGE1, MR1, RARS2, LOC100127886, DDR1-DT, CYSLTR2, IGH, KPNA1, HPS1, AP5Z1, AMELX, KRTAP4-7, ZNF695,
CADPS, RPL27, NR5A1, DNAJC6, ASCL3, PTPN21, CCL13, TECPR2, GP6, MYBPH, HNF1A, WRNIP1, CNNM2, MCF2, DIAPH3, MAU2, TRAV8-3, CDH9, VN1R1, NSUN7, ZIC4, LHCGR, HTR2A, LPCAT4, SLC25A42,
RNF40, MYH15, TMPRSS15, TLN2, VPS53, MBTD1, SP3P, KREMEN2, FLJ11710, FOXP3, TTC22, CYP3A4, CEACAM4, ACVR1B, VENTXP1, NDOR1, OR52A1, TPT1, RPS2P45, FAM163A, CMKLR2, CHRNA1, IL9, MYO1A, TRBC2,
SPATA2, ESRRA, OR7C2, SIRPB1, KNL1, CDX1, LOC646934, GPR157, ZNF235, TBC1D22B, TAS2R14, CNGB3, NDUFAF5, KATNIP, TLL2, RPL7, ROS1, CYLC1, SP4, MYF5, LOC157562, PRMT8, WDTC1, FLJ11292, HEPH,
TAS2R7, DOCK5, GSG1, HTR4, DNAAF8, FBXW10B, MAGEL2, OR3A1, ANKRD40CL, PLAGL2, FUT4, SP100, OR1G1, APAF1, PRO2964, DRD2, CFAP410, OSBPL2, CAMSAP1, EGFR, MYC, GPR50, NIPAL2, LINC01558, PIWIL2,
KCNA10, TRMT44, NAT8B, PSG11, CRX, GAD2, GARNL3, RASGRF1, PTAFR, TBC1D2B, UBR2, MROH7, DKFZP434C153, PCDHA2, CCDC33, INHA, CSF2RA, PRY, PHF2, FAM204A, RPL28, RAPSN, RNLS, RORB, MAST2,
RPA4, BAZ2A, SLC25A30, EVI5, RREB1, CACNB2, RRH, AFF2, LCOR, IFT54, RPS18, DRICH1, PSEN2, KIAA0087, SYF2, IFNA8, PLEKHG6, FAM66D, AKIRIN2-AS1, BTG4, OR7C1, GOLGB1, RPS10, NPVF, RYR2,
ZC3H7B, POLR1F, H2BC13, SYCE1L, PRDM9, ONECUT1, NHLH2, PCSK6, RPL23A, LOC1720, SIGLEC6, SMAD5-AS1, GABARAPL3, BTC, AGFG2, VWA7, TAF4B, MTNR1A, GPR75, HNF4G, RPL7A, POM121L2, OR10J1, IKZF2, C5AR2,
IGLV6-57, AKAP9, PLAAT2, TTLL5, USP2, ADAMTS9, CFAP74, SLC6A2, MYL4, CHRNB4, ETV3, CRHR2, PPBPP2, TAS2R8, MYO5A, ZNF778, LOC647070, PMFBP1, GLP1R, MTOR, HYDIN, GSN-AS1, H2BC15, SLC5A7, FETUB,
TRAF2, GGTLC2, ADARB2, YWHAH-AS1, CTIF, DRD3, RPL3, ZZEF1, MYO7B, ULBP1, OPN1SW, RGS6, DIAPH2, SCUBE3, TBX6, PCDH11X, GREB1, TAAR5, PHF20L1, PDE6H, SLC12A4, TEX28, LOC400084, EEF1A1, PSEN1,
RPS24, RNASE2, FAM224A, OR2J2, RPSA, EDRF1, LRRN2, GP5, RPS20, IL22, CEP41, CSF2, SCAND2P, PPARA, ADCY9, KRT19P2, AVPR1B, CELF1, BFSP2, ACOT11, NEU2, NTSR2, RFX3, RPS13, GPX5

Down-regulated or lower (300):
CRYBB3, SOCS3, SFI1, MYRF, MRPL44, BTBD7, CEP250, BUB1, CDCA3, GALK1, BIRC5, GADD45GIP1, NCAPH, CROCCP3, CRYGA, DTYMK, PDIA4, POLD1, CENPS, ZNF35, RPN1, TEDC2, SIGLEC5, HSPB1, TRADD,
DEPDC1, HOXD3, ERCC6L, NSL1, DONSON, PIGC, SBF1, NCAPH2, GJA8, DNAAF2, CNTN6, PHTF2, NLE1, YJU2, E2F1, DEK, WRAP53, CCDC106, SPC25, NUP54, PPP1R2C, RBM12, GLRA2, PATZ1, OSBPL10,
ZNF184, EHMT2, KIR2DS5, GAS2L1, KDM8, RAMP2, MFAP3, CBX8, SLC2A4RG, SBNO2, CCNE1, TK1, DSN1, USP21, CEP135, FKBP8, RBL1, SELENOW, SMYD5, TRAIP, CENPO, CDK7, MED16, KIFC1, HMGB1,
ELOA2, CTPS2, SRSF3, KCND1, ZNF276, SARDH, ZNF335, CSPG5, TADA3, TUSC2, GFER, GZMM, TIMELESS, PAK1IP1, OSGEPL1, CDK1, MCM5, PAIP1, UNC119, RAB3IL1, TINF2, DDX51, BRF1, THOC6, PIAS2,
ZSCAN12, ASMT, CCDC85B, VAMP4, CFL1, PIN1, RANGAP1, FAIM2, G6PD, TUBA3C, PRUNE1, PIGO, ACLY, LOC100287590, KRT81, CKLF, CARHSP1, SLC25A22, MTG1, ARF6, LSM4, AGRN, NAA80, DPY19L1P1, PIMREG,
POGLUT2, CABP2, HTR1A, RFC2, KBTBD4, SIRT5, ACTR5, NIPSNAP1, MRPL19, QRICH1, PARD6A, BCL7C, EWSR1, HJURP, MED7, PPP6R2, CCHCR1, CAND1, CENPI, S100A13, HMBS, ERBB3, PLA2G3, METTL13, NAGLU,
TROAP, TMCO6, RNASEH2A, CDC25C, SEC23IP, MYNN, DCAF15, HDAC6, KLHL22, HMG20B, PAFAH1B3, CCDC28B, LOC100506571, BRD7P3, ANXA4, EXOSC9, MYCNOS, CUL2, P2RY6, CDC25B, MEGF6, CDKN2D, TUBB, OCLM, DEFB126,
HROB, KLF12, PPIL6, DYRK1A, LRFN3, NUDT2, GJA1, EMX1, ASF1B, PCIF1, CHAF1B, GTSE1, GP9, ABI2, SKIL, TMPO, MRPS18C, DENND6B, ECH1, COTL1, HOXD9, COPE, THTPA, IL17RC, HDGFL3,
MYO9B, PTPA, RNF31, TWF2, CDCA8, LILRB3, RUVBL1, LENEP, KLHL7, ASIC3, PCF11, UEVLD, UBE2A, CACNA1C, AURKA, CHAF1A, KIF22, CHERP, ABCB8, RGP1, FANCG, TOMM22, SH3BP2, PAX1, TCF3,
CAAP1, UBE2C, OIP5, RAB4B, ARHGEF1, SCAND1, EIF4E, S100A4, ASIP, EXOSC2, FRS3, PTPRCAP, REX1BD, HOXD1, TOPORS, MAL, H2AX, SUMO1, MLL4, CROCC, ZNF639, KIAA0586, U2AF2, ZNF174, BOLA1,
MXD3, GRTP1, GLRX3, DTX3, RANBP1, MLST8, TUBG2, RBBP9, LMAN2, NTN1, ALOX12P2, DYNC2I1, TMEM151B, POLR2L, MCMBP, CZIB, SMAD6, PPP4C, NRF1, MELTF, DHFR, SIPA1, NUP88, SMC4, ETV2,
LOC100507284, MED18, CCNA2, CHMP5, TOP2A, FGF17, MRPS12, ABHD3, DDX28, TPSD1, CATSPERG, TPT1P8, PSME2, RCAN3, FABP5, ZNF771, SCN5A, HLCS, MOSPD3, CCDC134, AKAP5, EPB41L4A, SLC25A17, KIF2C, PCBD1
